# Neratinib

Organism: Homo sapiens
Source: Enrichr library LINCS L1000 Chem Pert Consensus Sigs
Set type: genes differentially expressed after treatment with a drug or compound
Resource: https://maayanlab.cloud/sigcom-lincs/#/Download

Up-regulated or higher (232):
ABHD4, ABLIM1, ADGRG2, AHNAK, AHNAK2, AIMP2, AKR1B10, AKR1C1, AKR1C2, AKR1C3, ALDH2, ALDH3A1, ALDH3B1, ANK2, ANXA1, ARG2, ARHGEF2, ARL4A, ASAH1, ASNS, ASS1, ATF4, AUTS2, BCAT1, BLNK,
BLVRB, CBS, CCNB1IP1, CCNG2, CCPG1, CDC42BPA, CDKN1B, CEBPB, CEBPG, CEMIP, CFD, CGRRF1, CHAC1, CHRDL1, CLCN4, CLDN7, CLEC7A, CLIC4, COX7A2L, CPT1A, CRIP1, CRISPLD2, CRYAB, CSTA, CTH,
CXCL12, CYP51A1, DDIT3, DDIT4, DEPP1, DHCR24, DNASE2, DOK5, ECI1, EEIG1, EIF2S2, EIF4EBP1, EIF5, EPHX1, ERP29, EVI2A, FDFT1, FGL2, FHL1, FOLR1, FTH1, FZD2, GALNT12, GDF15, GLUL,
GNAQ, GNPDA1, GOT1, GRB10, GTF2IRD1, GTPBP2, HAUS4, HAX1, HEBP1, HERPUD1, HMGCR, HMGCS1, HMOX1, HS1BP3, HSPA13, HSPA2, HTATIP2, IDH1, IFRD1, IMPA2, INHBE, INSIG1, JCHAIN, KLF2, KLF6,
KRAS, KRCC1, KRT19, LARP6, LPIN1, LRRC8D, LSS, LY96, MAFB, MB, MBP, MFAP4, MFAP5, MID1IP1, MKNK2, MME, MPST, MSMO1, MSRB2, MTHFD2, MYO1D, NEBL, NFE2L1, NMRK1, NQO1,
NR1D2, NUPR1, OLFML2A, OLFML3, OPTN, ORAI3, PCK2, PDE4DIP, PDLIM2, PEG10, PGD, PHGDH, PHYH, PIK3C2B, PIR, PITX1, PMAIP1, POU2AF1, PPFIBP2, PPM1H, PPP1R3C, PRSS8, PRUNE2, PSAP, PSAT1,
PSPH, PTGIS, PTN, PYCR1, RAB29, RAB32, RETREG2, RHOQ, RIMS3, RIPOR2, RNF187, RRAGC, RRAGD, RSL24D1, RTN3, RXRA, S100A11, S100A14, SCD, SEL1L3, SGCE, SGPL1, SH3TC1, SH3YL1, SHMT2,
SLC16A5, SLC1A4, SLC1A5, SLC35D2, SLC38A1, SLC38A6, SLC3A2, SLC48A1, SLC67A1, SLC7A1, SLC7A11, SLC7A5, SLC7A7, SPINT2, SQLE, SQSTM1, SRD5A1, STC2, STMN2, STN1, STX7, SYBU, SYT11, TBC1D16, TBL1X,
TCEA1, TCTA, TGIF1, TIMM9, TMCC1, TMEM176A, TMEM176B, TMEM267, TMEM268, TMT1A, TNNT1, TP53I3, TPD52L1, TRIB3, TRIM16, TRIM29, TSC22D3, TUBB2B, TXNIP, TXNRD1, UPP1, VAT1, VAV3, VEGFA, VLDLR,
WASHC3, WDR41, WIPI1, XBP1, XPOT, YWHAH, ZFAND1

Down-regulated or lower (247):
SRGN, IER3, RER1, PAEP, RNF128, SLC25A32, NR4A3, PRTN3, IRS1, ITPRID2, LPAR6, CCND1, PSMD12, WDR3, TM4SF1, HES1, THBS1, KRT17, PNN, TCIM, GBP1, TGFB1, MDN1, MMP12, MED17,
RGS2, SRP54, TNC, DDX21, ASPH, BTG3, PNP, HPGD, LTF, NUDC, LPXN, GLA, BAZ1A, HSPA4L, TBC1D4, ZNF432, RRP12, HSPE1, GJA1, NETO2, MMP9, KHDC4, DCBLD2, TGM2, STC1,
LEF1, CD74, HBEGF, EFNB2, CNN3, PPME1, FHOD3, FASTKD5, CEACAM1, PHLDA2, S100A8, BMP2, TGFBI, PLA2G7, NOP56, DIRAS3, CTNNAL1, TOX3, CD83, LAPTM4B, SOX9, PTGS2, YRDC, TSLIG3A, COL15A1,
NMB, PMEPA1, DNAJA1, DUSP5, CTSG, BCLAF1, TCN1, SPON1, LIF, EGR1, SRM, CDC25A, CHERP, OLFM4, AKAP8, TMEM45A, CD200, ALDH1A2, DEFA4, ANGPTL4, SRRT, DNTTIP2, TNFSF10, PSME4, TSPAN13,
GEM, CLC, ELP1, GPRC5A, PNMA8A, ELOA, LOXL2, FOS, CADM1, TIMP3, NR4A1, IL33, METAP2, PLAT, SPARC, CEBPZ, YTHDF2, SPP1, CCNE2, NOC2L, DUSP4, LAMC2, SIK1, MAGED1, WDR46,
DPH2, CCT2, SLC26A2, POLR1C, ADGRA3, PPIF, PSMD6, PLAUR, CXCL1, TKTL1, CTR9, TENT5A, SMARCA1, BPI, CHSY1, COL6A1, GNL2, UBE2G2, GNL3, RBM25, ID3, FUCA1, EGR2, TESC, RRM2,
CCL20, CCN1, NOLC1, GTPBP4, DUSP6, ABCE1, SDC2, A2M, PRG2, ARHGDIB, PMPCA, HS3ST1, SFRP1, MRTO4, ELANE, BAG3, ODC1, ZC3H12A, NPTX2, CEMIP2, CACNA1D, FOSL1, MARCKSL1, CCDC86, UTP3,
ALDH18A1, NR4A2, SOX4, EIF4G1, JMJD6, TBX3, CCN2, COL4A5, SHQ1, F2RL1, FOSB, DUSP2, TSPAN5, NT5E, TFB2M, SACS, CXCL8, CCND3, CXADR, SRSF7, FAM3C, TMEM158, ITGAV, NAA15, NOP16,
SPRY4, PLOD2, FTSJ3, SCGB1D2, APMAP, TOP1, PPIG, CXCL10, KDM1A, ZNF331, CEACAM8, CST6, NOP2, ELOC, RUVBL2, DLX2, TDG, CSGALNACT1, CPM, DKC1, RANBP2, WWTR1, EGR3, PRPF4, LAMB1,
LAPTM5, SCUBE2, UBAP2L, GRPEL1, GTF2B, THOC2, ENC1, ISG15, TFPI2, RAI2, NOL6, CCL2, GLIPR1, FUBP1, EIF5B, FILIP1L, QPCT, DDX24, PWP2, COL4A6, MS4A3, FSCN1
